Gene list: CPC003 PC3 24H-devazepide-10.0
Species: Homo sapiens
Database: Enrichr library LINCS L1000 Chem Pert
Set type: genes differentially expressed after treatment with a drug or compound
Resource: https://clue.io/

Up-regulated or higher (96):
C11ORF48, CDHR1, AHNAK, RAP1GAP, CASQ1, UBE2C, GMPPA, NR3C1, ASB4, ATG4A, GYG2, BIN1, C2orf68, PKP3, LAP3, SPDEF, MPIG6B, CRELD2, PKLR, AP2S1, CTRB2, IFNA2, NRXN2, CTBP1, EIF2B3,
CD81, CCHCR1, HLF, ABCA1, CERS4, DYNC1LI1, ERLIN1, DNAI2, CAPZA2, HEBP1, FLJ42627, WASHC3, SLC35F6, HLTF, CDH15, RASGRF1, CD40, PTK2B, ST6GALNAC2, CACNG4, KANSL1L, LIMCH1, KLK8, ANXA11, EP300,
BBX, CLN3, ALDOB, ADCYAP1, FFAR3, JPT2, C11orf71, VCAM1, CACNA1G, ERGIC3, MTHFD2, PRCP, CACNG5, APMAP, ANKRD12, SDHB, ANKRA2, FGF23, CCNA1, TNFAIP8, ADH5, CDC40, EDA, AMZ2, PROS1,
UBQLN2, DERA, CMAS, SMC1A, HOXA11, KRT12, AMT, BBS4, CD8B, ADRA1A, CFH, ESR1, SPACA9, CCDC25, ATXN10, BNC2, AVP, RBMX, CASKIN2, EMG1, SYNGR3

Down-regulated or lower (101):
- DNASE2 (deoxyribonuclease 2, lysosomal)
- AK4 (adenylate kinase 4)
- ZNHIT2 (zinc finger HIT-type containing 2)
- ZNHIT6 (zinc finger HIT-type containing 6)
- TBC1D31 (TBC1 domain family member 31)
- PPP1CA (protein phosphatase 1 catalytic subunit alpha)
- ZNF787 (zinc finger protein 787)
- ASTN1 (astrotactin 1)
- CD7 (CD7 molecule)
- NAV2 (neuron navigator 2)
- KCNK15 (potassium two pore domain channel subfamily K member 15)
- DOK2 (docking protein 2)
- CCDC33 (coiled-coil domain containing 33)
- ZNF79 (zinc finger protein 79)
- CRCT1 (cysteine rich C-terminal 1)
- KIF14 (kinesin family member 14)
- ERG (ETS transcription factor ERG)
- FUBP1 (far upstream element binding protein 1)
- SLF2 (SMC5/6 complex localization factor 2)
- DVL2 (dishevelled segment polarity protein 2)
- ANPEP (alanyl aminopeptidase, membrane)
- ZNHIT3 (zinc finger HIT-type containing 3)
- ATF5 (activating transcription factor 5)
- ELAVL1 (ELAV like RNA binding protein 1)
- ALPK1 (alpha kinase 1)
- OCM2 (oncomodulin 2)
- SKP1 (S-phase kinase associated protein 1)
- KDR (kinase insert domain receptor)
- RRN3 (RNA polymerase I transcription factor RRN3)
- CTAG2 (cancer/testis antigen 2)
- B4GALT1 (beta-1,4-galactosyltransferase 1)
- ADAM20 (ADAM metallopeptidase domain 20)
- NR2F6 (nuclear receptor subfamily 2 group F member 6)
- IFI44L (interferon induced protein 44 like)
- CNOT3 (CCR4-NOT transcription complex subunit 3)
- NUP133 (nucleoporin 133)
- ANXA2P3 (annexin A2 pseudogene 3)
- HAO1 (hydroxyacid oxidase 1)
- IL1R1 (interleukin 1 receptor type 1)
- ABHD6 (abhydrolase domain containing 6, acylglycerol lipase)
- CEP43 (centrosomal protein 43)
- DUSP4 (dual specificity phosphatase 4)
- ARTN (artemin)
- DYNC2LI1 (dynein cytoplasmic 2 light intermediate chain 1)
- ALDH7A1 (aldehyde dehydrogenase 7 family member A1)
- ELF4 (E74 like ETS transcription factor 4)
- AGXT (alanine--glyoxylate aminotransferase)
- DPF2 (double PHD fingers 2)
- APRT (adenine phosphoribosyltransferase)
- CCDC40 (coiled-coil domain 40 molecular ruler complex subunit)
- DLAT (dihydrolipoamide S-acetyltransferase)
- ARPP19 (cAMP regulated phosphoprotein 19)
- AKR1D1 (aldo-keto reductase family 1 member D1)
- GATA3 (GATA binding protein 3)
- IL22RA1 (interleukin 22 receptor subunit alpha 1)
- RPS6KA1 (ribosomal protein S6 kinase A1)
- TRIM2 (tripartite motif containing 2)
- CASP10 (caspase 10)
- DAPK1 (death associated protein kinase 1)
- MYL9 (myosin light chain 9)
- NR1H2 (nuclear receptor subfamily 1 group H member 2)
- EFNA4 (ephrin A4)
- CNOT7 (CCR4-NOT transcription complex subunit 7)
- TOR1AIP1 (torsin 1A interacting protein 1)
- DCPS (decapping enzyme, scavenger)
- GAPDH (glyceraldehyde-3-phosphate dehydrogenase)
- ALG12 (ALG12 alpha-1,6-mannosyltransferase)
- LRRC41 (leucine rich repeat containing 41)
- AURKA (aurora kinase A)
- ATP5MG (ATP synthase membrane subunit g)
- CALM3 (calmodulin 3)
- TOR1A (torsin family 1 member A)
- CLEC5A (C-type lectin domain containing 5A)
- TRIB1 (tribbles pseudokinase 1)
- GH1 (growth hormone 1)
- GGA3 (golgi associated, gamma adaptin ear containing, ARF binding protein 3)
- CHMP7 (charged multivesicular body protein 7)
- CD80 (CD80 molecule)
- MAGOHB (mago homolog B, exon junction complex subunit)
- ADAR (adenosine deaminase RNA specific)
- IHH (Indian hedgehog signaling molecule)
- COX7B (cytochrome c oxidase subunit 7B)
- ASGR1 (asialoglycoprotein receptor 1)
- AASDHPPT (aminoadipate-semialdehyde dehydrogenase-phosphopantetheinyl transferase)
- BAIAP3 (BAI1 associated protein 3)
- HFE (homeostatic iron regulator)
- DCP1A (decapping mRNA 1A)
- CNOT8 (CCR4-NOT transcription complex subunit 8)
- CDHR5 (cadherin related family member 5)
- RSU1 (Ras suppressor protein 1)
- ID4 (inhibitor of DNA binding 4)
- COX7A2 (cytochrome c oxidase subunit 7A2)
- ZNF783 (zinc finger protein 783)
- GM2A (ganglioside GM2 activator)
- PCLAF (PCNA clamp associated factor)
- BABAM2 (BRISC and BRCA1 A complex member 2)
- CERS2 (ceramide synthase 2)
- CDX1 (caudal type homeobox 1)
- AKR1C1 (aldo-keto reductase family 1 member C1)
- PSMG1 (proteasome assembly chaperone 1)
- DRD2 (dopamine receptor D2)
